Gene list: Short nssnps sift variants scores, PMC5955540 (Table1)
Species: Homo sapiens
Database: Enrichr library Table Mining of CRISPR Studies
Study: PMC5955540
Set type: hits from tables of published CRISPR screens

Genes (16):
TRPV1 DNAH11 SLC5A7 THUMPD2 C14orf180 POLR3C OBSCN NPAS2 CEP57 UAP1L1 KSR2 SALL1 ZNFX1 FNDC1 HPS3 HLTF
